Gene set: KUC105208
Species: Homo sapiens
Database: Enrichr library LINCS L1000 Chem Pert Consensus Sigs
Set type: genes differentially expressed after treatment with a drug or compound
Resource: https://maayanlab.cloud/sigcom-lincs/#/Download

Up-regulated or higher (240):
SMC4 SORL1 SERPINA1 MRPS12 TASOR2 MS4A6A JUP WDR12 CP LAPTM4B RHOB FTL KRT7 AIDA ADA2 HAT1 SST SOD2 POGK ZNF423 RBM15B IFITM3 EIF3K PFN2 TPD52
SPATS2L CAPRIN1 TXNDC9 NAT10 NPR3 TRA2B DNAJA1 COL8A1 CREB1 HDAC9 MRPL3 MN1 GJA1 PCP4 BAALC MMP10 RPRD1A NUPR1 SPP1 AKR1C1 TFEC IARS2 CD200 DOK5 TICAM1
FZD6 FLI1 NRCAM EIF3H ACTC1 PCBP1 HUWE1 S100P CXCL14 FZD5 UXS1 TNS3 GPI IL1RAP COL4A5 VBP1 CERS2 TRIB3 NDP ITGA6 HSPE1 LMO3 MID1IP1 RSU1 GLS
DLK1 TGFB1 IMPA2 EVI2A POSTN RBPMS FNDC3B CITED2 STK26 SENP6 INSM1 MTREX CD69 PSMD14 AFP HOXB6 EPS8L2 ANXA4 LRRC15 PSMA1 SLC2A5 YBX3 CXCL10 CALM3 PDE4DIP
IPO5 FABP7 TENT4A PTBP3 MFAP5 FBXO11 AGAP1 HOXB2 LRIG1 ATIC RRS1 AUTS2 IFRD2 LAMB3 COL1A2 TLN1 OSBPL1A NR1D2 CADM1 ATP5F1C AKR1C3 COMP ALDOA RSL24D1 ALPP
MECOM GRK2 PSAT1 PLN CALR PNO1 NMD3 TIMM9 IPO7 CCK GDI2 NNT ANGPT1 GPATCH8 SNX7 AMD1 CEACAM6 KPNA4 HNMT DNMT3A POLR2I TCEAL2 PTGER2 MAP7 TOX3
RPS5 ASNS DNAAF5 DYNC1I2 RAB5C SPIN1 SNX10 INSIG2 JUNB LOX BCAT1 CXCL11 PFKP MLC1 SPINK1 HSPA8 CPA3 TMEM47 RCAN2 ARPP19 EEF1E1 COL4A6 CCL4 ACKR3 AGT
ATF4 ST18 RIMBP2 PRKD3 TIMP2 TFAP2A SLC1A3 HIPK3 EIF2S3 FST CDA EIF4G2 CLDN10 CCL8 PODXL HTRA1 ESRP1 PEG10 DEPTOR COPS2 CALB1 IDO1 CRISP3 SYT11 KRT19
CNBP CXCL9 FOLR1 AKR1C2 ZNF207 BEX4 COBLL1 ITGAV SGPP1 PCSK1 ACTB LARP1 ODC1 AHNAK2 CCN3 MEST FBN2 RSL1D1 LITAF MRTO4 EPHA3 SLFN12 PRUNE2 WASHC4 RBP4
RNF167 PLOD2 PNMA2 FXYD5 PKM CUL1 EIF3F YWHAZ PAICS CCNA2 SULF1 TOMM20 CSDE1 CPE VSIG4

Down-regulated or lower (247):
AADAC ACADVL ACAT2 ACKR1 ADAM19 ADAMTS1 ADD3 AHNAK APMAP APOD APOLD1 AQP3 AQP9 AREG ARF6 ARHGAP19 ATP5IF1 BANK1 BASP1 BEX1 BID CCDC91 CCL19 CCL21 CCL5
CCN1 CCND3 CD1C CD1E CD247 CD27 CD3D CD3E CD81 CDC25A CDK19 CDKN1B CENPU CES1 CHPF CHPT1 CHSY1 CLDN8 CMPK1 CMTM6 CNPY3 COBL COL4A2 COL6A2 COPS7A
CR2 CSTA CTSL CXCL1 CXCL12 CXCL2 CXCL5 CXCL8 CXCR2 CYFIP2 CYP1A2 CYP4F3 DDAH2 DDIT4 DEGS1 DHRS7 DNASE1L3 DPM3 DPY19L1 DUSP4 DUSP5 DUSP6 EDN3 EHD3 ELK3
EMP3 ENO2 EPHB3 EPS8 EXOSC4 F12 FABP4 FAXDC2 FCGBP FKBP11 FOXJ3 FUCA1 GDF15 GLA GREB1 GSDMB GSPT2 GUSB HBB HCK HERC6 HEY1 HHAT HLA-DOB HMG20B
HOXC10 HOXC6 HS3ST1 ICMT IFI27 IFI6 IFNGR1 IGFBP2 IGFBP4 IL27RA IL6 IL7R ISG15 ITM2C JCHAIN KCND3 KLHL27 KLRB1 KRT13 KRT15 KRT5 LAMP5 LBH LEF1 LONP2
LPXN LRP4 LSM5 LTB LY6E LYZ MARCKSL1 MID1 MLPH MT1E MT1G MT1H MT1HL1 MT1M MT1X MUC2 MX1 MX2 NDRG2 NEDD9 NES NETO2 NID1 NINL NKG7
NOTCH2NLA NOTCH3 NPEPL1 NR3C2 NSMCE4A NT5E NUSAP1 OLFM4 ORC6 P2RX5 PAPSS2 PCYOX1L PF4 PHLDA1 PI3 PIK3C2B PLAC8 PLAT PLEKHA5 PLIN2 PON2 POU2AF1 PPBP PRAME PRF1
PRPH PTEN PTGDS PUDP PXMP2 RCAN1 REEP1 RELN RETREG1 RGS2 RIPOR2 RNF144A RUNX3 SCAND1 SCGB2A2 SCNN1B SELENBP1 SELL SEMA5A SERINC5 SERPINB3 SERPINB4 SERPINB5 SFRP1 SFXN1
SGPL1 SLC25A37 SLC6A14 SMOX SMURF2 SPG7 SPON2 SPRR3 SRPX STC1 STK10 STK17A SYCP2 TAOK3 TBC1D9 TBC1D9B TBX3 TCAF1 TCF7 TCN1 TCTN1 TFF1 TFF3 TFPI TFPI2
TIMM17B TM9SF3 TMEM131L TMT1A TPPP3 TRIB2 TRIM8 TRIOBP TSPAN13 TSPAN3 TSPAN7 TST TUBA1A TUBB2A UGCG VAMP1 VGF WDTC1 XPNPEP1 ZAP70 ZMAT3 ZNF562
